Organism: Homo sapiens
Source: Enrichr library LINCS L1000 Chem Pert Consensus Sigs
Set type: genes differentially expressed after treatment with a drug or compound
Resource: https://maayanlab.cloud/sigcom-lincs/#/Download

Up-regulated or higher (245):
ADAMTS5 ADH5 ADM ADRM1 AHNAK2 AKAP8 AKR1B10 AKR1C1 AKR1C2 AKR1C3 ALDH1A3 ALDH3A1 ALDOC ALOX5AP ANGPTL2 ANKRD10 APOA2 APOC1 APOE AQP1 ARG1 ARID5B ASRGL1 ASS1 ATF3
BAG3 BHLHE40 BIN1 BMP2 BNIP3 C1QTNF3 C3 C4BPA CAPN3 CBR3 CD69 CD8A CDC25A CDC42EP3 CDK5R1 CDKN1A CDKN2AIP CEBPZ CFB CHCHD7 CHI3L1 CIAPIN1 CITED2 CLCF1 CLDN10
CPA3 CRYM CST7 CTSK CX3CR1 CXCL12 CXCL3 CXCL8 CXCR4 CYCS DACH1 DDX21 DEFB1 DEPTOR DHRS9 DNAJB1 DNAJB2 DNTTIP2 DOK5 DUSP14 DUSP5 DUSP6 EFHD2 EIF5A ELL2
EMP1 EMX2 ENPP2 ERBB4 ETS1 FAP FASTKD5 FHL2 FOLR1 FOSL1 FOXO3 FOXO4 FTH1 GABARAPL1 GADD45A GADD45B GAPDH GATA2 GCLM GDF15 GEM GFOD1 GFPT2 GMPR GNG11
GPNMB GPRASP1 GPRC5A GYG1 GZMH HLA-DQA1 HMOX1 HOXA5 HP HSPA1A HSPA6 HSPA9 HSPB1 HSPB8 HSPH1 IER5 IFI16 IGBP1 IKZF1 IL11 IP6K2 IRF1 IRS2 ITGB7 JMJD6
JUN JUNB KCTD5 KDM6B KIF5C KLF2 KRABD4 KRT1 LAIR1 LAPTM5 LBH LCN2 LGR5 LIF LOX MAFB MAFF MAL MAP1LC3B MED17 MMP1 MMP3 MORF4L2 MS4A3 MSX1
MT1E MT1F MT1X MUC16 NAMPT NARF NAXD NDRG1 NKG7 NKX3-1 NOP16 NOP2 NPC1 NQO1 NR3C1 NUDT4 NXF1 ODC1 OLR1 ORM1 OSER1 P2RX5 PAGE4 PCDH9 PCP4
PDZK1IP1 PERP PGK1 PHLDA2 PIH1D1 PLIN2 PLOD2 PLTP PMAIP1 PNP PPIF PPL PPME1 PPP1R15A RAB5IF RBM15 RGS2 RGS4 RHOB RNF167 RORA RPS4Y1 RRAD S100A8 S100A9
SAMSN1 SAT1 SCGB1D2 SCGB2A1 SCGB2A2 SCN3A SERPINA1 SERPINB2 SERPINH1 SESN1 SFN SFRP4 SLC14A1 SLC20A1 SLC22A4 SLC2A3 SLC2A5 SMNDC1 SPDEF SPOCK1 SPRY2 SRGN STC1 TACSTD2 TEX10
TFB2M TFPI2 TICAM1 TLE4 TM7SF2 TMEM158 TMOD1 TOP1 TRIB1 TRIB2 TUFT1 TXNL4B TXNRD1 UGDH UPP1 YPEL5 YTHDF1 ZFP36 ZNF423 ZNF593

Down-regulated or lower (247):
A2M, ABCD3, ACTN1, ADAM10, ADCY9, ADD3, ADGRG6, ADIRF, AGPS, ALCAM, ALDH1A1, ALOX5, ANG, ANO10, ANOS1, AP2B1, APOLD1, ARFGEF1, ARHGAP5, ARHGEF40, ARL1, ARMC1, ARNT2, ASB13, ASCC3,
ASPH, B4GAT1, BBX, BEX3, BGN, BHLHE41, BST2, C2CD5, C7, CA2, CAV2, CBX6, CCL19, CD36, CD40, CD46, CD9, CEACAM6, CFH, CFLAR, CHN1, CHP1, CHPT1, CHST15, CLIC5,
COG5, COL1A1, COL1A2, COL3A1, CREB1, CRIP2, CTDSPL, CTNND1, CTTN, CXADR, CXCL10, CXCL9, CYB561, CYB5A, CYFIP1, CYP51A1, CYTL1, DCUN1D4, DLG1, DMXL2, DSG2, DYNC1H1, DYNC1LI2, EFEMP1, EFR3A,
EGR1, EIF4G1, EPHB4, ERBB3, EXOC5, FABP4, FAM114A1, FAM120A, FAM13A, FASTKD3, FBXW2, FEZ2, FGD6, FGFR3, FHL1, FOXJ3, GDE1, GLG1, GLI2, GMCL1, GMDS, GMFB, GNPTAB, GNS, GOLGA5,
GPD1L, GPM6A, GRB14, GSN, GSTM3, GTF2I, HDAC1, HERPUD1, HES1, HEY1, HMGCS1, HMGCS2, HMGN4, ID1, ID2, IER3, IGFBP4, ITGA6, ITPRID2, JADE2, KCTD12, KDELR3, KIF1B, LAMP3, LBR,
LGALS3BP, LTBP3, LYVE1, MAP7, MBNL2, MGP, MLLT10, MRTFB, MSMO1, MTMR11, MYH10, MYO1D, MYOF, NBPF10, NCK2, NELL2, NFIB, NFKBIA, NNT, NPDC1, NPY1R, NR2F2, NR4A2, NRAS, NUDT9,
NUP85, NUPR1, PAIP1, PAPSS2, PCSK5, PCTP, PDIA3, PDXDC1, PHACTR2, PHKB, PIK3CB, PIP, PIP4K2B, PIP5K1B, PLEKHA5, PLS1, PLSCR4, PON2, PON3, PPIC, PRKAR2B, PRKD3, PRKDC, PROS1, PTCH1,
PTPN3, PUM2, RAB14, RAB2A, RAB4A, RAD23B, RAI14, RARRES1, RDX, RGCC, RGS13, RHOT1, RNF128, SACM1L, SCARB2, SCRG1, SELENOP, SEMA6A, SGCB, SGCE, SIAH2, SIDT2, SIRT3, SLC12A2, SLC17A5,
SLC27A3, SLC30A5, SLC39A6, SLC9D1, SORBS2, SORL1, SORT1, SOX9, SPTSSA, SRD5A1, SRSF1, ST6GALNAC2, STAB1, SVIL, SYBU, SYNPO, TATDN2, TBC1D2B, TBL1XR1, TENT4A, TFDP1, TIMP1, TM9SF3, TMEM100, TMEM106B,
TMEM168, TMEM63A, TMEM9B, TPD52, TRAM1, TRIM2, TSPAN12, TSPAN13, UGT2B28, UNC13B, USP6NL, VANGL1, VIPR1, VPS28, VWF, WASF3, WFDC1, XBP1, XPNPEP1, ZBED2, ZFHX4, ZNF652

Gene set: SMER-3
